Gene set: BRD-K88200990
Species: Homo sapiens
Database: Harmonizome dataset LINCS L1000 CMAP Chemical Perturbation Consensus Signatures
Set type: small molecule perturbation
Association: gene-small molecule associations by differential expression of gene following small molecule perturbation
Measurement: gene expression by L1000 assay

Increased expression (320):
MSRA, LGMN, ADGRA3, SLC22A6, SLC13A3, RPL6, PABPC3, CUBN, HAO2, KL, SLC16A6, GBA3, SLC22A2, RPL37, LITAF, PCDHB1, SLC16A2, MYO9A, SLC7A2, SLC12A3, PIP4K2A, ADAT1, CADM3-AS1, PGLYRP1, CAPN3,
RPL23AP32, GPM6B, LRP2, PMEL, RPL31, CPM, TOX, PLK2, BTBD18, THNSL2, TMBIM6, ST8SIA3, PSME3IP1, SERPINI1, CIT, GGTLC1, ARHGEF12, PARP8, SLC22A13, NPHS2, YWHAB, TTC28, BHMT, FGF1, GOT2,
TYRP1, NACA, EZR, JPH2, TRPM3, DPP8, KCNAB3, UMOD, LDOC1, TNMD, CDH12, USP2, KERA, HNRNPU, GABRA4, NES, PLEKHB1, TRIM44, SLC22A8, DCT, SPTBN5, PBLD, CHEK2, SH3GL2, GNAT3,
CHD7, CMA1, ALDH8A1, RAB17, APOM, SLC2A9, RPA4, ARHGAP32, RPN2, CYB5R2, KRT38, DDX21, RACK1, SFRP1, SEMA3E, MS4A3, GRK4, MCCC2, PABPC1, ZC3H7B, KLRG1, GPRC5D, SEMA6D, CORO2B, SLCO4C1,
RND3, LRTM1, ABCC6, INPP4A, CCDC82, VAMP8, KPNA6, RPS25, TACC1, TMEM243, FAM174B, NEDD4L, PTMA, FRYL, MC1R, SLC11A2, PIP, SLC13A1, DUSP4, ABCB1, CYP26A1, IFNA17, IFNA7, IDI2-AS1, ARSB,
PRG2, CNMD, SLC5A2, KRTAP5-8, USP10, LPAR3, KCTD14, PUM3, TP53TG1, TAC1, TBC1D30, LRAT, PRKX, STAU1, KCNMB3, SEMA3A, SLC22A4, USP29, CYFIP1, PLEKHJ1, ZER1, DDX27, UBA5, CRISP3, ZIC3,
NPAP1, HLA-DQA1, MMP8, TEX10, MBTPS1, TCN2, ST8SIA5, GPATCH2, B3GAT1, MDN1, PCNX2, FOXF2, FOXN1, P3H2, NAP1L2, PAH, CER1, ZIC4, TNN, TNS3, RNF4, CTSV, KCNMB4, MTARC1, CD207,
FARP1, KLF8, HHLA1, FJX1, ZNF208, SIGLEC1, ADAMTS3, SERPINB10, SRPK1, SOCS6, DDX5, TNIK, ZNF682, SMO, CLDN6, SNU13, PRDM1, F3, MAPRE1, ZNF695, RPS29, ZNF510, MOG, KLKB1, RAMP3,
OR12D3, CTSG, CAMP, TMEM144, NLGN1, PPT1, GABRA2, MAN2A1, ADGRG6, GLYAT, RUNX1T1, IFNA21, NECAB2, KRTAP4-7, SLC22A11, GGT1, FSTL1, COLGALT2, ADD2, CHRM2, ZRSR2, QPCTL, AZGP1P1, NMU, EPX,
APOL5, TPCN1, LIMCH1, CD63, MCTP1, CRYAA, TRH, PIGG, KCNA1, PTH1R, PDIA6, GHITM, LETM1, LPAR4, ALPL, DHTKD1, EPRS1, WNT10B, ADAM20, OPRK1, TRIO, SLC17A1, ASTN1, CX3CR1, INPP5K,
ABLIM3, GDF3, JADE1, BBOX1, EPB41L3, MTCL1, MYH15, DRICH1, GALNT10, PPIA, SCTR, CNTN2, PPIL2, KIF21B, SHTN1, GJC2, GALC, CPNE6, ZBTB24, ITGA10, DEFA4, HSPD1, TMEFF1, NUDT13, KBTBD11,
BMP2, PPBPP2, GPR75, PARK7, CHML, TRPV5, ZC4H2, LOXL2, DPYS, CEACAM8, MC4R, TMPRSS15, ADM2, SOX10, ESRRG, NEUROD2, SLC9A5, PRKCQ, IFIT2, ELOVL5, DENND2D, PRG3, MAN1C1, CHRDL1, SCRN1,
CAPRIN2, HOXA4, HNRNPD, CERK, PAX1, RPL19, RNASE3, GDF9, RHBDL1, DCC, KLRB1, SYNM, STX6, GLS2, GPR20, RPS23, CYLD, BTRC, ARHGEF26, BTG2-DT

Decreased expression (225):
RPS15A, ADA, EIF2B2, MMP12, FBXO42, HOXD10, MAVS, LLGL2, ZNF79, GPR35, RHBG, COL1A2, CR1, PRMT2IP, GNA15, LSM4, YJU2B, RPS21, AOPEP, RASGRP2, MRPL58, CDH17, COL3A1, KAT8, TIPRL,
THAP3, VIPR2, VAMP5, GATA4, POU3F4, LRRFIP2, PALLD, SASH3, IL10RB, UFSP2, PRRX1, PHOX2B, ZNF185, SMARCE1, BOLA1, WASL, RWDD1, DYNC2LI1, RPS3A, RARRES2, SULF1, FILIP1L, SLC18A1, LMCD1, HNF4A,
GID8, RAB11FIP1, PAGE4, GALT, GNB5, POFUT1, HOXD9, PIP5K1A, KCNJ8, SMARCD2, MAN2B1, SRSF4, SNX2, ZC2HC1A, CCN5, NCOA3, TMBIM1, MUC13, DOK4, HOXD11, NFAT5, SAC3D1, ANTXR1, ANP32B, MYT1,
NTM, NLRP3, PYY, HTRA2, WNT5A, PSMD13, RAB8B, ARL3, ZSCAN31, PRR14, PLS1, IFNAR2, IFT56, FAM30A, TM4SF20, AEBP1, HOXC6, EPS8L3, SIRT4, TM2D1, USP16, PPP4C, THBS2, RAB23, IL15,
STEAP1B, POGLUT2, REG1A, SREK1IP1, PSD4, COL10A1, CD99, LRP6, CAMK1D, HOOK1, PKD1L1-AS1, S1PR4, CRB1, DSC2, GRAP2, C1orf174, HAND1, BATF3, WNT2, PPCDC, RPL22, CORT, C5AR1, AQP9, NFE2,
FAU, SEC23A, OSR2, MAPKBP1, SMARCD3, PRELP, CCL11, STK17B, TREM1, FKBP14, GRB2, PKN2, RPP38, C1QTNF3, CDC42EP3, THBS1, HGD, NDST2, NR1D2, FCHO1, PRKAG2, MRPS7, HOXB9, CLDN4, ATP1B1,
NUDT1, FXYD2, CCN4, PRMT3, ZNF576, PKNOX2, MRPL17, ARL4A, POLH, ARL4D, DCUN1D2, HMGCL, IGFBP3, GJA8, MAP3K2, NR0B1, F5, PDE6G, CDKN3, ADH1B, MUC4, FGF7, PTGER2, MAX, CYTH3,
NSUN3, SLC27A5, MKKS, ATP5F1E, LST1, CD79B, POLD2, ZNF155, PEAK1, ZDHHC8BP, GEMIN2, IDH3A, MRPL16, DNTT, ZNRF4, EDNRA, RFXAP, ACTR10, RPS6, COL1A1, C1D, POLR1F, ZIM2, TNF, MAP1S,
EIF1AY, HUS1, NBN, SPA17, LRRC40, MFAP5, ARF5, FCER2, COPS4, SNAPC1, SNAI2, ABRAXAS2, CDK9, PSG4, MFN1, CD1D, KATNBL1, CNIH4, RIMBP2, ZNF148, RSRC1, ITPA, RAMP1, ANXA13, RIOX2
